Organism: Homo sapiens
Source: Enrichr library LINCS L1000 Chem Pert
Set type: genes differentially expressed after treatment with a drug or compound
Resource: https://clue.io/

Up-regulated or higher (117):
AAMDC, ABI2, ABR, ACP1, ADCY2, ADH5, AKR1B1, AKR1C2, ALG8, ANP32A, APEH, APOE, ARHGAP28, ARHGEF3, ARID4B, ARID5A, ASPN, ASRGL1, BCL2L14, BTF3P11, BUB1, C2CD5, C5, CBLL1, CCDC144A,
CCL25, CCND1, CDHR1, CDK1, CEP72, CEP76, CEP83, CHRNA9, CNTN1, COL8A2, CPA4, CPD, CROCC, CRTC1, CYLD, CYP2W1, DAPK1, DARS1, DCAF10, DECR2, DNMT3L, DRD2, DTX3, DYNC2LI1, DYNLT3,
EDA, EIF1AX, EPN2, EPOR, ERLIN1, ESR2, EZH1, FAM13B, FBXO9, FBXW11, FERRY3, FRMPD1, GALK1, GAR1, GDI2, GNL3L, GPD2, GRIK5, GTSE1, HLF, HSD17B11, IKZF1, INF2, ISG20, ITGB1BP1,
JUN, KDM6A, LEPR, MAGI1, MAGOHB, MAIP1, MNAT1, MVB12B, NPRL3, NR0B1, NR0B2, PAX4, PCDH7, PCLAF, PDLIM1, PKP3, PLCE1, PLS1, POLE2, PPARG, PRKAG2, PSME4, PTK2B, RBKS, RBM15B,
RPA2, SLC27A3, SMNDC1, SNCA, SOS2, STXBP2, TANC2, TBC1D1, TCERG1, TGFB2, THAP11, TRMO, UBE2C, UBQLN2, UNC93B1, YJU2, ZNF512B

Down-regulated or lower (133):
ACTR5, ADCY2, ADGRE3, ADK, ADRB3, AHCYL2, AICDA, AKTIP, AMOT, ANKRD2, ANKRD27, ANO10, AOAH, APAF1, APOA1, APPBP2, ARHGDIB, ARL1, ARMC8, ARSL, ASB1, ATG12, ATP5MJ, ATP8B4, BABAM2,
BBLN, BCL6, C19orf53, C6orf62, CADM4, CALD1, CALR, CAMK2B, CAPN3, CD1E, CD47, CD84, CDC16, CDC25A, CDH18, CDKL5, CES3, CHL1, CHRNA4, CIC, CLN3, CNOT4, CNTLN, COA1, COL10A1,
COL4A6, COL5A1, COPB2, COPE, COX5B, CTTN, CYB5B, CYB5R2, CYP1A1, DAXX, DDX27, DEGS1, DHRS2, DKC1, DKFZP434A062, DLK2, DLX4, DNAJB5, DNAJC1, DUSP3, EGFR, EIF4G1, ELMO1, ERG28, EYA2,
FBXW4P1, FDFT1, FERMT2, FGF18, FLJ11292, FOLH1, FUBP1, GFI1B, GHR, GML, GPATCH3, GPLD1, GPX7, GRN, GTF2A1, GUCY1A2, H2AC6, H2AC8, H2AZ2, HES1, HMG20B, HNRNPC, HPGDS, HROB, IFNA14,
IGF1R, IL1R1, ISL1, JMJD6, KIFBP, LOC440434, LSR, MAN2B1, MAPKAPK5, MELK, MYL9, NENF, OXCT1, PCM1, PIGB, PPIG, PRUNE1, PSME2, PTPRC, RAC2, RADX, RASA1, RPN1, SACK1E, SLC2A6,
STAT5B, SUGCT, TFDP1, TGFBR2, TIMM17B, TMCO1, WASF3, ZNF821

Gene set: CPC006 A375 24H-lonidamine-177.6
